Organism: Mus musculus
Source: Enrichr library RNAseq Automatic GEO Signatures Mouse
Set type: genes differentially expressed between conditions of a GEO RNA-seq study

Up-regulated or higher (250):
Alpl, Dpp7, Zcchc24, H3c3, Carns1, Pgap3, Dntt, Ehhadh, Ighv5-2, Cabp4, Traf4, Lmcd1, Arc, Entrep3, Gfra4, Bahd1, Lamb2, Vars2, Sapcd1, Dusp4, Cd248, Arvcf, Mmp11, Ahcyl, Pou2af1,
Zfp213, Flywch1, Gpam, Tlcd1, Rras2, Cntrob, Bdh1, Smtn, Selenom, Ficd, Irf4, Nrarp, Unc5a, Gm44790, Slc12a4, Fzd9, Cenpb, Tssk6, Espl1, Ccr3, Ppp2r5b, Bfsp2, Scn4b, Igkv1-110, Ppp3cc,
Sytl1, Alox12e, Dusp7, Slc6a9, Txnrd3, Atn1, RP23-402O17.1, Fam53b, Hdac6, C1qa, Enpep, Sco2, Phlda3, Slc2a8, Stambpl1, Rpl15-ps2, Prnp, Ighv6-6, Slc27a1, Plekhg5, Igll1, Nsmf, Iglv3, Acsf2, Hdac7,
Drc7, Blnk, Aebp1, Tmem121, Kctd17, Tspyl2, Pcx, Ccdc120, Wnt11, AC139131.1, Nr1h3, Plxdc1, Inpp5j, Ighv3-6, Arhgap33, Ighv14-3, Ighv9-1, Trib3, Mgll, Gfra2, Llgl2, Gfra1, Katnb1, Pde9a, Alox15,
Ip6k2, Vpreb3, Itgb5, Plxna1, Dnaja4, Plpp3, Tmem98, Chtf18, C1qtnf6, Tnfrsf19, Klf16, Igkv8-30, Mfap2, Rnf208, Pax5, Kel, Niban3, Gm19680, Acy3, Ddit4, Ltbp4, Erfe, Igkv12-46, Agrn, Ighv4-1,
Dyrk1b, Tarbp1, Akap12, Sapcd2, Rbm19, Carmil2, Baiap3, Tmem108, Slc27a3, Fhdc1, Gm10382, Vpreb1a, Ankrd13d, Rfx2, Apol8, Dnajb3, B430305J03Rik, Foxd2, Samd11, Zfp319, Smtnl2, Atp1b1, Ccdc92b, Zfp703, Zxda,
Igkv1-117, Ppp1r37, Id3, Bcam, Epor, Gm20431, Fkbp10, Perp, Camk1g, Slc45a3, Lef1, Angptl6, Gm6206, Tmem86b, Fxyd6, Hmg20b, Atxn7l2, RP23-218K15.5, Reep2, Dennd6b, Cbx2, Mrip-ps, Parp10, Sars2, Zfp598,
Rundc3a, Nphp4, Gm45062, Serpinh1, Ighv2-2, Ppp1r16a, Add2, H1f10, Tmem265, Chchd10, Gpat3, Gm29609, Slc12a7, Spire2, Foxp4, Crip2, Cnn3, Rtl6, Slc16a11, Trak1, Ighv7-3, Tnfrsf14, Ift172, Pin4-ps, Zfp628,
Gm5884, Ccm2l, Cd19, Cep164, Plcg1, N4bp3, Evl, Snx32, Mybpc2, Ace, Fndc4, Tcf7, H2-Q5, Obsl1, Nkd2, Slc25a25, Il7r, Ighv5-17, Igkv2-137, Ighv1-81, Cd5l, Evpl, Oaf, C2cd2l, Angptl2,
Sdc4, Vpreb1b, Axl, Zfpm1, Galnt12, Igkv13-85, Slc35e4, Gm28035, Pcbp3, Arrdc2, Steap4, Zfp362, Tedc1, Pdcd1, Ighv1-62-2, Ralgds, AC109138.1, Tab1, Lrfn4, Prrc2b, Card11, Gse1, Gm12895, Tbxa2r, Sptb

Down-regulated or lower (250):
1700024B05Rik, 1700128F08Rik, 4921528I07Rik, 4930469B13Rik, 4930519F16Rik, A330044P14RIK, Aass, AC132444.6, AC182748.3, AC244694.1, Acss3, Acte1, Adam12, Ano2, Ap1s3, Atp1a2, Avpr1b, BB287469, Becn2, Brinp3, C87977, Cadps, Caps2, Cdhr18, Ces1e,
Ces2b, Cfap276, Chrna6, Cldn2, Cmklr2, Colec10, Crxos, Cxxc4, Cyp2a12, Cyp3a11, Cyp3a59, Dchs2, Dcstamp, Dnah3, Dnah9, Dnase2b, Dpp10, Dux, DUXF1, E030030I06Rik, Ect2l, Eif1ad7, Eif1ad8, F830016B08Rik, Fbxw13,
GM10040, Gm10118, Gm10273, GM10717, GM10718, GM10719, GM10721, GM10801, GM11011, Gm11960, Gm12661, Gm12799, Gm13081, Gm13120, Gm13301, Gm13722, Gm14147, Gm14293, Gm14365, Gm14390, Gm14469, Gm14735, Gm15093, Gm15097, Gm15098,
Gm15107, Gm15128, Gm15258, Gm15302, Gm15923, Gm16387, Gm16443, Gm16478, Gm16480, Gm17208, GM17555, GM17615, Gm18980, Gm1980, Gm2042, Gm21035, Gm21103, GM21738, GM21750, GM21833, Gm21870, GM21897, GM21962, Gm2381, Gm28583,
Gm28667, Gm29293, Gm3127, Gm32072, Gm37102, Gm3978, Gm42718, Gm42857, Gm43225, Gm43227, Gm43498, Gm4353, Gm43540, Gm43960, Gm44520, Gm44578, Gm44715, Gm4726, Gm4823, Gm4842, Gm4904, Gm5316, Gm5442, Gm5592, Gm57858,
Gm5878, Gm5890, Gm6019, Gm6088, Gm6161, Gm6480, Gm7108, Gm7324, Gm7361, Gm7656, Gm7709, Gm8107, Gm8126, Gm8127, Gm8181, Gm8257, Gm8297, Gm8334, Gm8362, Gm8379, Gm904, Gm9732, Gm9794, Gria1, Grk1,
Grk4, Gys2, Hsd3b2, Hsd3b3, Htr2c, Hydin, Ighv14-1, Ins1, Kcnma1, Klhl29, Krt75, Ldb3, Lrp13, Ltbp2, Lvrn, Mmp12, Mrgprc2-ps, Mroh2b, Muc2, Mup10, Mup14, Mup2, Myh4, Myt1l, Nell1,
Nkain3, Nlrp14, Nox4, Nwd2, Obox4-ps12, Obox4-ps28, Or10ak9, Or2av10-ps1, Or2t48, Or51ab3, Or7c19, Panx3, Pasd1, Pi15, Potefam3a, Potefam3c, Ppp2r2b, Pramel11, Pramel15, Pramel30, Pramel33, Pramel38, Pramel39-ps, Pramel3d, Pramel42,
Pramel44, Pramel59, Pramel60, Pramel61, Prl2c1, Prph2, Psg-ps1, Ptchd1, Ptchd4, Ptprg, Rasef, Rhox4a, Rhox4b, Rhox4e, RP24-101G17.1, RP24-235C16.5, RP24-370L8.11, RP24-96C7.1, RP24-96C7.7, Septin12, Serpinb6d, Slc27a5, Slc34a2, Slc44a5, Slc9c1,
Sox11, Speer4e1, Spopfm2, St6gal2, Synpr, Teddm3, Tenm2, Tox3, Trim43a, Trpc5os, Ttc6, Ttn, Ugt1a1, Ugt1a9, Usp29, Vmn1r104, Vmn1r111, Vmn1r149, Vmn1r24, Vmn1r58, Zfp488, Zfp697, Zfp997, Zscan4d, Zscan4f

Set: Identification Fam122A Regulated Lt-Hscs GSE151261 1
Study: GSE151261
